# BRD-A25143711_HYDROCORTISONE VALERATE_HA1E_24.0_h_10.0_um

Organism: Homo sapiens
Source: Harmonizome dataset LINCS L1000 CMAP Signatures of Differentially Expressed Genes for Small Molecules
Set type: small molecule perturbation
Association: gene-small molecule associations by differential expression of gene following small molecule perturbation
Measurement: gene expression by L1000 assay

Increased expression (51):
- 1060P11.3
- ADGRF5 (adhesion G protein-coupled receptor F5)
- AHNAK2 (AHNAK nucleoprotein 2)
- AKAP1 (A-kinase anchoring protein 1)
- ALDH2 (aldehyde dehydrogenase 2 family member)
- C3 (complement C3)
- CEBPD (CCAAT enhancer binding protein delta)
- CHST15 (carbohydrate sulfotransferase 15)
- CHST2 (carbohydrate sulfotransferase 2)
- CLDN18 (claudin 18)
- CLDN5 (claudin 5)
- CPE (carboxypeptidase E)
- CPM (carboxypeptidase M)
- CYP1B1 (cytochrome P450 family 1 subfamily B member 1)
- DCN (decorin)
- DDIT4 (DNA damage inducible transcript 4)
- DDX3Y (DEAD-box helicase 3 Y-linked)
- DMBT1 (deleted in malignant brain tumors 1)
- EFEMP1 (EGF-like fibulin extracellular matrix protein 1)
- EPAS1 (endothelial PAS domain protein 1)
- FAIM (Fas apoptotic inhibitory molecule)
- FGG (fibrinogen gamma chain)
- FKBP5 (FKBP prolyl isomerase 5)
- HERC5 (HECT and RLD domain containing E3 ubiquitin protein ligase 5)
- HSD17B11 (hydroxysteroid 17-beta dehydrogenase 11)
- IFNGR1 (interferon gamma receptor 1)
- KLF4 (KLF transcription factor 4)
- LAMP3 (lysosome associated membrane protein 3)
- LPL (lipoprotein lipase)
- MAGEA3 (MAGE family member A3)
- MBNL1 (muscleblind like splicing regulator 1)
- MSLN (mesothelin)
- NFKBIA (NFKB inhibitor alpha)
- NNMT (nicotinamide N-methyltransferase)
- P3H2 (prolyl 3-hydroxylase 2)
- PFN2 (profilin 2)
- PLBD1 (phospholipase B domain containing 1)
- PNMA2 (PNMA family member 2)
- PRR15L (proline rich 15 like)
- RPS4Y1 (ribosomal protein S4 Y-linked 1)
- SCGB1D2 (secretoglobin family 1D member 2)
- SCNN1A (sodium channel epithelial 1 subunit alpha)
- SERPINA1 (serpin family A member 1)
- SERPINE1 (serpin family E member 1)
- SFTPB (surfactant protein B)
- SFTPC (surfactant protein C)
- SGCE (sarcoglycan epsilon)
- SLPI (secretory leukocyte peptidase inhibitor)
- TSC22D3 (TSC22 domain family member 3)
- TXNIP (thioredoxin interacting protein)
- VCAN (versican)

Decreased expression (32):
ADGRG1 AGTR1 ALDH1A3 APOD BAALC CD24 COL11A1 EHF EPHA3 HES1 HLA-DQA1 IER3 IGFBP3 IL13RA2 JCHAIN MAP7 MARCKSL1 MMP12 NR0B1 RAD23B RTN3 SERPINB3 SERPINB4 SPINK2 ST3GAL5
TCF4 TNC TPM4 TSPAN13 TUBB6 UBE2J1 WLS
